Organism: Homo sapiens
Source: DSigDB
Evidence: expression signature from Connectivity Map microarrays

Down in MCF7 cells (8):
- CFDP1 (chromatin remodeling protein CFDP1)
- CYP1A1 (cytochrome P450 family 1 subfamily A member 1)
- CYP1B1 (cytochrome P450 family 1 subfamily B member 1)
- LOC613037
- NPIPB11 (nuclear pore complex interacting protein family member B11)
- NPIPB3 (nuclear pore complex interacting protein family member B3)
- NPIPB4 (nuclear pore complex interacting protein family member B4)
- NPIPB5 (nuclear pore complex interacting protein family member B5)

Down in PC3 cells (2):
CYP1B1, IL1B

Up in PC3 cells (1):
XRCC2

Compound: methoxsalen
